Gene list: NAP1L4
Species: Homo sapiens
Database: Enrichr library LINCS L1000 CRISPR KO Consensus Sigs
Set type: genes differentially expressed after knockdown, knockout, mutation or overexpression of the named gene
Resource: https://maayanlab.cloud/sigcom-lincs/#/Download

Up-regulated or higher (243):
ABHD3, ACSS3, ADGRG2, AEBP1, AHR, AHSG, AKAP8, AKR1C1, AKR1C2, AKR7A3, ALB, ALOX5, AMBP, ANPEP, ANXA5, APOA1, APOA2, APOB, APOC3, APOH, ARG2, ARHGAP29, ARHGDIB, ARNT2, ASGR1,
ASGR2, ASS1, ATP1A1, ATP2B1, ATP5ME, ATP5MG, BAD, BCAM, BCKDK, BHMT2, BMP4, C2, C4BPA, C4BPB, CBX6, CCDC69, CD209, CD40, CDC20, CDKN2C, CFB, CHAC1, CHI3L1, CHN2, CHST15,
CHST2, CLCN4, CLEC2B, CLEC3B, CNR1, COMT, CP, CPE, CRABP2, CRIP2, CRLF1, CRP, CTNNBIP1, CXCL14, CYP1B1, DCLK1, DEFA5, DEGS1, DGCR8, DLX2, DOCK4, EFNA5, EHD2, EHD4, ELN,
EML3, EMP3, EPHX1, EXT1, FADS2, FADS3, FBXL14, FCGR2C, FEZ1, FGG, FRZB, FST, FZD2, G0S2, GABRE, GAL, GNG5, GNMT, GREM1, GSTT1, HABP2, HAMP, HMGN5, HOXC10, HOXD1,
HP, HS2ST1, HSD17B2, HSPA1A, HYAL1, ID1, ID3, IDH2, IGFBP1, IGFBP2, IL1R1, INPP5A, INSM1, IRAK3, ITIH3, ITPR3, ITPRID2, KANSL2, KAZN, KCND3, KCTD12, LBP, LDHA, LEF1, LIMCH1,
LMO2, LOXL2, LPCAT3, LPL, LRRC40, LYPD1, MAOA, MAOB, MCUB, METTL22, MGLL, MMP2, MT1E, NDP, NELL2, NID1, NINJ1, NIT1, NMU, NNAT, NNMT, NPTX2, NREP, NVL, OBSL1,
ORM1, OSR2, P3H2, PCP4, PDE4A, PDLIM4, PDLIM7, PDZD2, PGRMC2, PLK1, PLXND1, PMP22, PPL, PPP1CA, PPP1R14B, PPP1R16B, PPP1R1A, PPP1R3C, PRDX2, PRKAR2B, PRODH, PTGS2, PVALB, PXMP2, RAB7A,
RAD21, RAI2, RBP4, REEP1, RGL1, RHOBTB3, RNASE1, RTN2, S100A2, SC5D, SCAND1, SCRG1, SDC2, SDHA, SELENBP1, SELENOP, SERPINA7, SERPIND1, SERPINE2, SERPING1, SGCE, SGMS1, SIKE1, SIX2, SLC2A6,
SLC38A1, SLC43A3, SMAD1, SMARCB1, SPON2, SPRY1, SSBP2, SST, ST6GAL1, STAB1, STAG2, STAT3, STEAP3, SULT1A1, SULT1A2, SYBU, TCTA, TENT4A, TES, TF, TFPI, TGFBI, THOC6, TM4SF1, TMEM123,
TMEM45A, TMSB15A, TMT1A, TNFRSF21, TNFRSF25, TSPAN9, TUBA4A, USP7, VAMP1, VTCN1, WSB1, WTAP, YBX3, ZEB1, ZFP36L1, ZNF232, ZNF395, ZNF83

Down-regulated or lower (248):
RARRES1, GALC, P2RY14, LXN, ABCG2, TNFAIP3, SPRR3, SVIL, NLRP2, S100A7, RCAN1, NMD3, NEK9, PCYOX1L, TRIM22, PAN2, PLPBP, BANK1, TTC39A, CAPG, ERLIN2, STAR, ASCL1, RCN1, NME4,
PEBP1, RAB11FIP1, FOXE1, SERPINB6, LPXN, POU4F1, ALOX5AP, GSAP, CCL5, SLC15A2, SPRED2, RMND1, COQ8A, IL18, BEX1, SFRP4, FIS1, CXCL11, HAS2, BHLHE41, SLC38A10, RNF144A, TRH, LBH, TMOD3,
PRTN3, PLP1, SAMHD1, MMP8, GREB1, TGIF1, BCL2A1, FLT3, FXYD3, GATAD1, UBA6, FBN1, ADA2, CDH3, UNC13B, STATH, RFK, KDSR, FOSL2, DHTKD1, ACTA2, OAS1, PALLD, CD2, CELSR2,
MDFIC, EIF5A, AP2B1, APOLD1, GPX2, HSBP1, ISG20, SPARC, QDPR, SLA, IFI27, CSTB, ANO1, SH3YL1, RPS6KC1, TRIM16, IL2RG, RRS1, SLC39A6, PDE4B, MRPS33, CAPN3, MNDA, FYB1, GULP1,
JPT2, UGCG, MYO1D, SSR3, SPARCL1, SERPINB2, NEDD9, CEACAM1, SLC16A1, LGALS3BP, CYBB, NKG7, ADAM28, DOCK10, CTSS, MMP12, KIFAP3, MPO, IMPDH2, SRPX2, NPR3, CXCL13, ATP6V1D, OAS2, BIRC3,
GM2A, GPX1, PTP4A1, RHOB, KRT13, AFF1, NHERF1, TENT5C, SLC2A5, HSPB8, SELE, CD96, SRC, HSPH1, GZMK, PLAU, TBX3, COL5A2, HPGD, SORD, PTGER4, ARHGAP15, OPTN, ADAT1, SPRR1B,
VWA8, MAP7, DRC9, RHOT1, IRF1, UPK1B, SYT1, SHTN1, ITK, NCALD, NEBL, CLNS1A, PRPF4, PADI2, CLIC3, KRCC1, TCN1, GALNT12, CX3CL1, AREG, PMP2, ADPRM, HOPX, CDH1, RNASE6,
PRKCQ, CXCL12, PLCB4, TARP, PRAME, MSRB2, ZNF185, STEAP1, COG5, MAL, ESRP1, ZFP36L2, ATP8B4, B4GALT4, GPD1L, GJA1, ANXA1, APOBEC3B, CST7, ADD3, ZDHHC11, NPC2, PHLPP1, TFF1, SQSTM1,
PIP5K1B, IRF6, ACSF2, MICAL2, ALDH1A1, RBM47, PODXL, EHD3, ANXA3, CXCL10, ALDH3A1, TARBP1, VCL, RRAGA, NIPSNAP1, CSGALNACT1, WASHC4, GZMB, PAK1, CLCN3, EIF1AY, MYOF, MXRA7, RGS10, WDR7,
ALCAM, MARCKS, SELL, RHCG, CA8, ME2, SLC27A2, EIF2S3, SFRP1, RNF167, TJP2, GZMA, UCHL1, TFF3, ALG8, CETN2, JAK2, DIAPH2, DKK1, LTF, EXTL2, ACE2, PAAF1
